# CPC006 A549 6H-bms-536924-11.1

Organism: Homo sapiens
Source: Enrichr library LINCS L1000 Chem Pert
Set type: genes differentially expressed after treatment with a drug or compound
Resource: https://clue.io/

Up-regulated or higher (63):
ADCY3, ADD3, ADH5, AGK, ANAPC5, ANKRD12, ARG2, ASRGL1, BIRC2, CALD1, CALU, CAPN10, CASC3, CAV2, CCNA2, CCT6A, CD33, CD55, CD81, CGA, CKB, CLEC4A, CLN3, COX7A2, CRYZ,
CUL5, DBP, EBNA1BP2, EDA, EHD2, EI24, EIF3A, EP300, ETV2, FAM182B, FFAR2, FOSL2, FRS2, GCLC, GLRX, GPER1, GTF2H3, H3C3, HERC5, HK1, MAPRE3, NOS3, NPHP4, PAGR1, PHKA1,
PIK3R3, PLPBP, RAD50, RBM6, RETREG2, RSU1, SFN, SOX11, TAF1A, TLCD3A, TOR1AIP1, TRIM13, WIPI1

Down-regulated or lower (70):
UGCG, GABRE, SESN1, BCR, ABHD2, COBLL1, GRAMD4, ATP6V1D, ADCY2, DSG2, MIA2, AKR1B1, NRAS, GBP1, TSPAN4, GIP, B4GALT7, GUCY1A2, ARHGAP28, MELK, HLA-DMA, SLC5A6, DRC4, FAM149B1, AHNAK,
DPH2, ALX3, LINC01565, CEP68, PPP2R5A, DPP6, URI1, GABRQ, ATP2C1, NIPSNAP2, LPGAT1, LAMA3, ARHGAP25, KDELR2, AGFG2, SH3BP5, AURKA, HOXA10, FOXO1, LDAH, SPEN, AGFG1, ENSA, MICALL1, GAD1,
CNTRL, ARMC9, CLU, FLNB, BLMH, ARSJ, LMX1B, EED, BATF, CHD8, HSPG2, FKBP4, CCND3, MTCL1, ACSBG1, TNIP1, ADRA1A, DRAM1, GPX7, BZW1
